Organism: Homo sapiens
Source: Enrichr library L1000 Kinase and GPCR Perturbations
Set type: genes differentially expressed after knockdown, knockout, mutation or overexpression of the named gene
Resource: https://clue.io/

Up-regulated or higher (300):
LCP2 PMFBP1 MYOC DCLRE1B RPAP2 ATPAF2 MMP27 CKAP4 CHD4 PRKCQ IL2RA PUS1 SH2D3C ETV3 USP10 PRPF19 IL15 XPO4 HMBOX1 SIX6 ZNF480 CDK5R1 DIS3 TGFB2 KNL1
CARD9 KCNJ14 DTNA PDCD1LG2 CDH8 RBM39 PI15 TXK LGALSL GPR161 VSIG4 CEACAM4 LARP7 MSH4 KCNV1 RAB6B LRRC40 LCOR QDPR LRIG2 UBA6 CYP2F1 OR2B6 LZTS3 RPS6KA2
C8G EXTL1 LOC441204 GON4L NOL10 PDE1B CREB5 LPP RPL35A FARS2 TIPRL CCDC144A GRIN1 HIVEP1 P2RY13 TOP3B KIAA0408 MTAP KRTAP4-7 SIM1 IL18RAP DUT TCOF1 KLRA1P FAT1
GPR153 EIF1 PKD2L2 RBM26 APEX1 GABRR1 RAP1B GPR75 CHRNB4 GNAT2 NSUN7 ZNF44 RBPJL CHRM2 AFDN KRT33B FAM204A LENEP ADAMTS20 FOXD3 ACTL7A ZNF484 INHBC SSX5 ZNF695
TK1 FOXN2 ZNF669 RAD1 PUF60 PHTF2 SLC28A3 MGC2889 DCAF15 USP34 KIF11 MAP2K5 SLC8A1 DDX3X ACKR2 SMO SLC9A7 CD37 CDC37L1 ZMYM6 GNRH1 NOX3 ERI3 GART ARHGAP32
ABL2 DPH5 RAB35 RAP1GAP KRT31 THAP9 GRIA3 TCF20 SACK1E C9ORF38 SLC5A12 MYH3 MYH6 HAUS6 ARHGEF15 PDE5A SLC6A6 CA5B SLC25A24 MYL4 WDFY3 G6PC2 KCNC1 ADAM15 RAB40A
POLRMT YY1 ZBTB33 H3-4 ZBTB35 PROP1 RETREG1 RUNX1 ASRGL1 N4BP2L2-IT2 ELK4 DIAPH2-AS1 KRT12 EIF2S1 CRIP1 MAGOH2P FAM76A DMC1 FUBP1 GFM1 MORC2 MACF1 DBF4B DUSP12 USP12
SLC25A30 DLGAP4 EPCAM MANEA GRIN2A HUWE1 L3MBTL1 ZNF287 COL5A3 HES2 NECAB2 SPO11 SCAI OGT ZNF460 SMCHD1 PARP6 MCF2L SZT2 RGS12 NECAB3 SOX5 SAP30L-AS1 DCAF13 SCN8A
RPS3A EFCAB14 ARFGAP2 ZFP36 LZTR1 OR7C1 KANK3 H2AC15 POGZ SNAPC3 KCNN1 CNTNAP3B SPIDR PQBP1 SAP18 TRHR DDX11 TAAR2 TSR1 PPFIA2 UCKL1 CREBBP NLGN4Y ALAS1 EDC3
VENTX ARRB1 URB1 WIF1 MAGI2 IL24 SYK AIRIM DBT RBM34 FRMPD4 CCR4 SMG7-AS1 DCAF1 CEP68 YWHAH-AS1 BRD1 NFKB2 TARBP1 PMAIP1 RPL6 PGK2 TBL1Y PPP4R4 DOCK3
HPX GRK3 TNFSF18 AAGAB APC YIPF3 LINC00837 DHX15 FOXE3 CES3 TRAF5 AKAP8L UBQLN4 ACAP2 UBE2L3 FAM13C FEM1B COA7 MYO5A DSN1 PDGFRA HTR3A LIMK2 DRD3 NUDT15
ADAM10 GABRB3 TTC39A CIAO3 ADAM11 HERC4 ZNF343 H4C7 H3-3B DOCK5 LYSET CPSF4 ZFP2 RASA2 TMEM63A NF1 ZKSCAN8 LIAS LINC01558 MCPH1 PPP1R37 PRSS21 ERC1 COLGALT2 SPIN2A

Down-regulated or lower (300):
SIK2, HABP4, PPIA, ATP2B4, PDX1, RHO, INO80B, ALG5, METRN, BMPR1A, RPS18, FGF17, DUSP4, RPL22, GAMT, POU6F1, NUP188, RND1, DNM1, MAS1, LOC100129648, MACO1, LINC00472, WRNIP1, TIAL1,
SFXN3, SCARB1, PDC, ATG9A, BPNT2, SIRT4, TADA2A, RPS6KA1, DKK2, CHRNA2, TBC1D10B, CTSZ, SPATA2, BNIP1, TM9SF1, MLYCD, GLRX5, PTGDR2, ORMDL2, ZSCAN32, CFAP70, MGAT2, HSPA14, RNF208, SLCO5A1,
ADGRE5, DUSP3, HNF1B, RNF40, H2BC13, MYL5, WDTC1, PAK1, SPATS2L, TFDP1, APBA1, ATP1B4, MKRN3, NTN3, PCYT2, TINF2, LIMK1, LAG3, CIZ1, BAGE, CEBPA, KIF1C, MECP2, HEYL, FBXO7,
GTF2A1, COX6B1, RPS27A, REPS2, PAPPA, ZBTB14, ZFPL1, ERP44, SCTR, GLB1L, SLC18A3, CADM3, CDC42EP2, TREH, MYOD1, ZNF783, FOXL1, TMBIM4, CSNK1G3, IKZF4, MAP2K6, ARL5A, LOC254896, FGF3, BAG1,
ST3GAL2, GFRA3, THRA, CREG1, RPL30, RETREG2, TRGV5, TONSL, SLC15A1, UBOX5, FBXL8, CST8, RPS10, COL4A1, OR7C2, ZNRD2, RNF139, HOXA3, FUZ, TRMO, CDC25A, GEMIN7, ZNF639, CHRD, APOL6,
PURA, PIK3C3, CCDC9, LMO7, NUP98, GFER, TNFRSF21, FAM66D, PDCD6IP, RPL24, LMF1, IL22, ALKBH1, NUP85, PPCS, TBK1, SPAG8, MCOLN1, ORC2, RPS15A, EIF2B2, CD5, ADRB3, LMX1B, PML,
MADD, LIPA, CBARP, TCN2, CIDEC, NOP14-AS1, GRIK1, PRR7, AANAT, IRGC, STK11, RPL13A, KCNQ4, SRP14, TRAPPC12, GABARAPL2, MAZ, HIC1, RPS6, FRS3, MYH13, XPA, SPIB, PRPF38B, ABCG4,
GLI1, AKAP7, ETV2, S100G, ARHGEF40, LRP10, IVD, IBA57, SLC52A2, PLCD1, MAP3K11, GYS1, STARD8, RPS29, TOM1, RECQL5, HEATR3, INTS5, HIF1AN, RNLS, ANKZF1, RABIF, ALG12, ZNF384, NKX6-1,
KIR3DX1, CTRC, ILK, BMPR1B, RPL39, EMC3, UBA52, CYB5R1, FZR1, SSTR1, UBE3B, RPS13, HTR6, CAT, CCDC28A, ZAP70, OGFOD2, SCT, PIGC, TUBA8, LOC100507630, ZDHHC14, PRO2012, CHRNA6, GCGR,
ATG4A, FAM110D, ZNF410, MXD3, PYCR3, KRT37, ERC2-IT1, HCG26, ABO, KCTD2, SZRD1, GAPVD1, PTCD2, ASPA, TNXB, MTSS2, FAXDC2, LRTM1, RBM19, MRPS14, YIF1A, WWOX, POU3F1, TSC22D2, OR1D2,
ELL2, SKP1, UGGT1, SLC35A3, SUN2, HMGCL, CAMK2G, DELE1, TMEM109, PDE4D, CHMP2A, SYNRG, SARDH, HNF4A, FOXRED2, RPL34, PAX2, NKX2-8, FKBP11, TSC22D4, MCRS1, CASKIN2, SNTB2, KCNJ15, H4C13,
RPL32, GPR25, MAPK3, ATAD2B, GRWD1, ZFTRAF1, APOBEC3F, CYLC1, ESPN, ADARB2, PAOX, CYP27A1, MTTP, VAPB, CDH5, TMCO1, LOC100506571, SGK2, TIMM8B, CUEDC2, ACTR6, DCP1A, DHRS12, SLC14A2, SERPINA10

Gene list: KCNQ1 knockdown 96h A375
